Gene list: Auranofin_HepG2/C3A
Species: Homo sapiens
Database: Harmonizome dataset Tahoe Therapeutics Tahoe 100M Perturbation Atlas
Description: Auranofin perturbation in HepG2/C3A cell line (Tahoe Therapeutics)
Set type: drug perturbation
Association: gene-drug perturbation associations by differential expression of gene following drug perturbation
Measurement: gene expression by RNA-seq

Increased expression (100):
IGF2, SERPINE1, TF, C3, ITGA2, VEGFA, SERPINA3, SERPINA1, MT2A, CPE, RPS12, ID2, APLP2, ITIH2, GPAM, TMEM41B, DDIT4, FAM107B, SFTPA2, EEF2, B2M, CPEB4, NPM1, AFDN, FNIP1,
TOMM20, EIF3A, CRY1, PCBP2, ARHGAP9, CHIC2, ERRFI1, TNS1, ACTR3, SRRM1, FTH1, WDR43, SERINC1, VCL, NFE2L1, RACK1, EIF4B, CSNK1A1, HIF1A, CYP24A1, SDC2, ABCA5, ZFP36L1, SLC11A2, KTN1,
HSP90AA1, EFNA1, YTHDC1, FOXO1, PTGES3, GBE1, INSIG2, RPL10A, SBNO1, PDGFB, ATP1A4, HLA-A, P4HA1, MTSS1, MYO1E, HNRNPH3, MRTFA, CORO1C, TGFBI, JAG1, RPL3, GDF15, CXXC5, RANBP9, WASL,
ANP32B, ANGPTL8, HMGN1, RAD23B, UACA, TNIP1, NPTN, ATP1B3, TRIM26, UBE2B, CALD1, KPNA4, PLEKHA2, HSPD1, EIF4G1, FRA10AC1, ELP3, MAP2K1, MT1E, RHOF, CD59, VEZF1, RPL17-C18orf32, MT1X, C1D

Decreased expression (100):
- TPT1 (tumor protein, translationally-controlled 1)
- APOB (apolipoprotein B)
- RERE (arginine-glutamic acid dipeptide repeats)
- HSPA5 (heat shock protein family A (Hsp70) member 5)
- GAPDH (glyceraldehyde-3-phosphate dehydrogenase)
- FRMD5 (FERM domain containing 5)
- ROBO1 (roundabout guidance receptor 1)
- EXT1 (exostosin glycosyltransferase 1)
- LRMDA (leucine rich melanocyte differentiation associated)
- GPC6 (glypican 6)
- DST (dystonin)
- FMNL2 (formin like 2)
- H1-0 (H1.0 linker histone)
- FN1 (fibronectin 1)
- KDM3A (lysine demethylase 3A)
- RPS24 (ribosomal protein S24)
- GPC3 (glypican 3)
- HSP90B1 (heat shock protein 90 beta family member 1)
- EHBP1 (EH domain binding protein 1)
- PARD3 (par-3 family cell polarity regulator)
- MAML2 (mastermind like transcriptional coactivator 2)
- DCBLD2 (discoidin, CUB and LCCL domain containing 2)
- PEG3 (paternally expressed 3)
- RPL34 (ribosomal protein L34)
- ATXN1 (ataxin 1)
- DOCK4 (dedicator of cytokinesis 4)
- APOA2 (apolipoprotein A2)
- STAU1 (staufen double-stranded RNA binding protein 1)
- PLCB1 (phospholipase C beta 1)
- RPS6KA3 (ribosomal protein S6 kinase A3)
- MSI2 (musashi RNA binding protein 2)
- VPS54 (VPS54 subunit of GARP complex)
- SOD2 (superoxide dismutase 2)
- GMDS (GDP-mannose 4,6-dehydratase)
- TM4SF1 (transmembrane 4 L six family member 1)
- RPS8 (ribosomal protein S8)
- RPLP0 (ribosomal protein lateral stalk subunit P0)
- PTTG1IP (PTTG1 interacting protein)
- ROCK2 (Rho associated coiled-coil containing protein kinase 2)
- RPL35A (ribosomal protein L35a)
- TIMP1 (TIMP metallopeptidase inhibitor 1)
- ACSL4 (acyl-CoA synthetase long chain family member 4)
- EIF4G3 (eukaryotic translation initiation factor 4 gamma 3)
- TMEM123 (transmembrane protein 123)
- FNDC3B (fibronectin type III domain containing 3B)
- RPLP1 (ribosomal protein lateral stalk subunit P1)
- MARCKS (myristoylated alanine rich protein kinase C substrate)
- RBM39 (RNA binding motif protein 39)
- BABAM2 (BRISC and BRCA1 A complex member 2)
- RRBP1 (ribosome binding protein 1)
- IGF2BP2 (insulin like growth factor 2 mRNA binding protein 2)
- EPAS1 (endothelial PAS domain protein 1)
- TFPI (tissue factor pathway inhibitor)
- KMT2E (lysine methyltransferase 2E (inactive))
- SLC38A2 (solute carrier family 38 member 2)
- PTK2 (protein tyrosine kinase 2)
- PNRC1 (proline rich nuclear receptor coactivator 1)
- RPS6 (ribosomal protein S6)
- HNRNPA2B1 (heterogeneous nuclear ribonucleoprotein A2/B1)
- CP (ceruloplasmin)
- PARP4 (poly(ADP-ribose) polymerase family member 4)
- KRT18 (keratin 18)
- ZNF292 (zinc finger protein 292)
- DTNA (dystrobrevin alpha)
- RPL19 (ribosomal protein L19)
- SBF2 (SET binding factor 2)
- RPL12 (ribosomal protein L12)
- NIPBL (NIPBL cohesin loading factor)
- SNTB1 (syntrophin beta 1)
- KIAA1217 (KIAA1217)
- FUS (FUS DNA/RNA binding protein)
- NFIA (nuclear factor I A)
- ZMYND8 (zinc finger MYND-type containing 8)
- ZFHX3 (zinc finger homeobox 3)
- RPS21 (ribosomal protein S21)
- EML4 (EMAP like 4)
- RPL32 (ribosomal protein L32)
- LMO7 (LIM domain 7)
- ZBTB20 (zinc finger and BTB domain containing 20)
- TOP1 (DNA topoisomerase I)
- CANX (calnexin)
- CD55 (CD55 molecule (Cromer blood group))
- GNAQ (G protein subunit alpha q)
- BMPR2 (bone morphogenetic protein receptor type 2)
- CNKSR3 (CNKSR family member 3)
- STAT1 (signal transducer and activator of transcription 1)
- TMSB10 (thymosin beta 10)
- SESTD1 (SEC14 and spectrin domain containing 1)
- WWC2 (WW and C2 domain containing 2)
- FARP1 (FERM, ARH/RhoGEF and pleckstrin domain protein 1)
- CHST15 (carbohydrate sulfotransferase 15)
- RNF213 (ring finger protein 213)
- ACTN4 (actinin alpha 4)
- PHKB (phosphorylase kinase regulatory subunit beta)
- USP34 (ubiquitin specific peptidase 34)
- AHSG (alpha 2-HS glycoprotein)
- DLG1 (discs large MAGUK scaffold protein 1)
- PATJ (PATJ crumbs cell polarity complex component)
- DLC1 (DLC1 Rho GTPase activating protein)
- ARIH1 (ariadne RBR E3 ubiquitin protein ligase 1)
